Transcriptomic Analyses Oocyte Growth GSE140090 1
Mus musculus, Enrichr library RNAseq Automatic GEO Signatures Mouse

Study: GSE140090
Set type: genes differentially expressed between conditions of a GEO RNA-seq study

Up-regulated or higher (250):
2510039O18Rik, A530016L24Rik, Actg2, Actr1b, Ado, Agtr1a, Amigo1, Ankrd42, Arhgap44, Armcx1, Arpc1a, Asphd2, Atad3a, Atp2b2, Atp6v0b, Atp8a2, Bcdin3d, Bet1l, Bmp7, Btbd9, Card10, Card14, Ccdc134, Ccm2, Ccnd3,
Cdc42ep1, Cela1, Chmp1a, Chpf2, Ciao3, Clip3, Cog2, Colgalt1, Commd8, Coro6, Cttn, Ctu2, Cyb5b, Cyp4f16, Cyp4v3, D2hgdh, Dbnl, Ddx20, Dhrs13, Dlg2, Dmrtc1c2, Dock2, Dtd2, Dtna, Dus1l,
Edc3, Egln2, Elmo2, Eme1, Endov, Entr1, Epcam, Erc2, Esyt3, Fam171a1, Fam53a, Fastk, Fhip2b, Fhl4, Frmpd1, Fto, Gas2l1, Gatb, Gbp9, Gcnt1, Gga1, Ghdc, Gm6741, Gmppb, Gna11,
Gne, Golga1, Gorasp1, Gpr143, Grip2, Grk3, Grk6, Grpel1, Grwd1, Gskip, Hcn2, Hdac11, Hgsnat, Hmbs, Idh3b, Ifrd2, Il18, Inka2, Ino80c, Ip6k3, Jmjd4, Jup, Kcnab1, Kcnk1, Kctd2,
Kctd21, Kdf1, Kl, Klhdc8b, Klhl17, Klhl22, Krt76, Lcmt1, Ldah, Lrrc34, Lrriq4, Lsp1, Magea13, Mageb16, Marco, Mark3, Mcrip1, Mettl2, Mmaa, Mmp12, Mogs, Mrpl49, Mtg2, Muc20, Nckipsd,
Ndufs2, Necap1, Necap2, Nedd4l, Nkiras2, Nmnat2, Nudt17, Nxn, Olfml3, Or13p4, Or2ak4, Ostm1, Otop3, Ovca2, Panx1, Parp16, Peli2, Pepd, Pex6, Pik3r2, Pitpnb, Plcxd1, Plxnd1, Pmm2, Pmpca,
Pold1, Poldip2, Pomgnt2, Pomk, Ppm1j, Ppp1r12c, Pramel3b, Prkcz, Prmt2ip, Proc, Prox1, Psmd13, Ptcd2, Ptdss2, Pwwp4a, Rab30, Rab37, Rabl6, Rbfa, Rflnb, Rftn2, Rgs6, Ric8a, Rnpepl1, Rps6kc1,
Rptor, Rwdd2a, Sae1, Scg2, Serinc2, Sgpl1, Shmt1, Slc23a3, Slc25a10, Slc25a45, Slc30a7, Slc45a4, Slit3, Snx5, Spata2l, Spns2, Spsb3, Srms, Stard3, Strap, Stx11, Sult1c1, Sult4a1, Susd4, Sv2a,
Sytl1, Tab1, Tcta, Tedc1, Tekt2, Tesk1, Tesmin, Tex13b, Thop1, Timm22, Tmem126b, Tmem52b, Tom1, Top1mt, Tor1b, Trabd, Traf2, Traf6, Trmt2a, Tsen15, Tspan4, Tusc2, Ubox5, Unc45a, Urgcp,
Vangl1, Vps18, Vrk3, Wbp2nl, Wdr4, Wdr45b, Wdr73, Wnt5a, Xkr8, Xlr5a, Xlr5b, Xpc, Xxylt1, Yars1, Zfp157, Zfp202, Zfp213, Zfp39, Zfp622, Zfp746, Zfp82, Zfp850, Zfp948, Zfr2, Zscan22

Down-regulated or lower (250):
Fbxw21, Gjb2, Fbxw24, Dhtkd1, Gbp7, Clk1, Pard6b, Mier3, Tgds, Gdf9, Trp53bp1, Ccdc69, Serpinc1, Gch1, 3110001I22RIK, Zfp950, Gtpbp10, Ndc80, Tcl1b4, Ktn1, Tlcd2, Wdr31, Hmgcll1, Rttn, Qtman,
Nedd4, Fbxw28, Bcl2l10, Plcb1, Ralbp1, Hspa1b, Egr1, Elobl, Nfkbiz, Ccdc77, Rora, Tbc1d15, Acte1, Rph3al, BC026585, Cpne1, Twnk, Taf4, Tmem128, C87977, Gm14296, Or1ab2, Fpgs, Plat, Cflar,
Cdo1, Hus1, Gga3, Bmp5, Zcchc8, Patl2, Cnpy4, Fam184a, Enox1, Smc3, Dppa2, GM9817, Cfap91, Atad1, Gstm5, Glrx, Gpr35, Mtbp, Acot3, Rhpn2, Rfpl4, Lrrfip1, Jpt2, Dnajc3, Trim24,
Nat8f2, Mfsd2a, Zp1, Bmp15, P4ha1, Ppp1r12a, Nfkbia, Nopchap1, Gm14324, Nr1d1, Calr4, Tcl1b2, Fbxw15, Slc13a1, Smc4, Tmem245, Gm20449, Sinhcaf, Ank, 5730480H06Rik, Gm2420, Mocs1, Fbxw13, Zc3h6, Ccne2,
Tpra1, Slco1a6, Tcl1b3, Gm6211, Ss18, Oas1e, Acsl3, Dnah7b, IL1F9, Lrrc42, Kif23, Reep2, Pde5a, Senp7, Oosp3, Akap7, Plk3, Tcea1, Lrp1b, Nup35, Tfap2c, Il17f, Fbxw18, Hmmr, Calb1,
Slc25a32, Prpsap2, Arsk, Cep55, Unc50, H1f8, Sgo2a, Bmi1, Mapk3, Bach2, Lbr, Bud13, Intu, Rdx, Atf1, Gm14443, Fimp1, Prom1, Btg4, Acer3, Slc15a2, Meis2, Obox5, Ssr3, Tor1a,
2210418O10Rik, Pxt1, Vwf, Csad, Brdt, Nudcd3, Or10d5j, E330034G19Rik, Yipf4, Ndfip2, Dnmt1, Cnot7, Cilk1, Eed, Fam131a, Zfp750, Arnt, Fbxo8, Myh10, Tgfb2, RP23-323L3.7, Elp6, Il23a, Stim2, Dnajb4,
Fbxw20, Hpf1, Pdcd7, Acaca, Cdc14b, Mgst2, H1f0, Spic, Pnrc1, D6Ertd527e, Rnf38, Ptp4a1, Cep44, Leprot, Kbtbd6, Gm9776, Eml1, Cep95, Amy2a5, Rufy1, Slbp, Gm15276, Ncf2, Khdc1b, Mcoln1,
Pak2, Slc35a3, Jag1, Elmod2, Pcgf1, Arfip1, Lin52, Hfe, Depdc7, Tacc3, C1galt1c1, Fnbp4, Fap, Rnf2, Hmgxb4, Fbxw26, Dnaaf10, AU022751, Gm6264, Atrx, Gm12879, Hddc3, Rad52, Birc3, Mzt1,
Fbxw14, Tcl1b1, Miox, Kdm5d, Zkscan3, Gm32983, Ube2q2l, Slco1a4, Noct, Tbpl2, Ints12, Gm21244, Satb1, Sebox, Slamf6, Nusap1, Abhd3, Gm18186, Prr14, Akr1b1, Bbs5, Msh4, Cdc37l1, Tmem68, Hexd
